Organism: Homo sapiens
Source: Harmonizome dataset Tahoe Therapeutics Tahoe 100M Perturbation Atlas
Set type: drug perturbation
Association: gene-drug perturbation associations by differential expression of gene following drug perturbation
Measurement: gene expression by RNA-seq

Increased expression (100):
AHNAK PDE4D ZNF608 UBC EEF1A1 SPTAN1 ITGB1 SFPQ KDM3A TJP1 HDAC9 TEAD1 YAP1 DSCAM PDE4B EIF4A2 FLNB SAMD4A ZEB1 HUWE1 CAMTA1 AMOTL2 UBR5 ANXA1 TBL1XR1
FAT1 OGT EZR DYRK1A GSE1 HSPA8 ZFAND3 MYOF APP MACROD2 PPP1R15A DYNC1H1 PYGB ZNF638 MICAL2 CTBP2 ASCC3 SGMS2 CORO1C JUN TOP2B ECT2 CTNNA1 BMP2K ARHGEF7
TBC1D22A DIDO1 ARID1A CRIM1 DENND5A SMG1 DIP2C NOTCH2 EXT1 GATA6 ATP9B ANKRD36 PDGFC HNRNPA2B1 USP34 BACH2 KDM4C TACC2 FLNA NCKAP1 TRA2A PLPP3 EIF4B FER1L6 GLI2
MACF1 ZC3H11A LMCD1 MYO5C PLEKHB2 RBM33 CTNND1 DYNC1LI2 HOOK2 UTY CUL3 MCL1 PPP6R3 AEBP2 PEAK1 SKI HIVEP2 SUPT5H SPTBN1 KDM4B CTTN GALNT5 ANKLE2 RAB21 BLTP2

Decreased expression (100):
- PTMA (prothymosin alpha)
- GAPDH (glyceraldehyde-3-phosphate dehydrogenase)
- RPS6 (ribosomal protein S6)
- RBMS3 (RNA binding motif single stranded interacting protein 3)
- TPT1 (tumor protein, translationally-controlled 1)
- RPS8 (ribosomal protein S8)
- RPL35A (ribosomal protein L35a)
- PABPC1 (poly(A) binding protein cytoplasmic 1)
- RPLP1 (ribosomal protein lateral stalk subunit P1)
- HSP90B1 (heat shock protein 90 beta family member 1)
- HSP90AA1 (heat shock protein 90 alpha family class A member 1)
- RPLP0 (ribosomal protein lateral stalk subunit P0)
- RPS19 (ribosomal protein S19)
- ACTG1 (actin gamma 1)
- PFN1 (profilin 1)
- RPL12 (ribosomal protein L12)
- RPL11 (ribosomal protein L11)
- RPL31 (ribosomal protein L31)
- CPED1 (cadherin like and PC-esterase domain containing 1)
- RPL37A (ribosomal protein L37a)
- HSPB1 (heat shock protein family B (small) member 1)
- B2M (beta-2-microglobulin)
- RPS3 (ribosomal protein S3)
- RPL19 (ribosomal protein L19)
- RPL34 (ribosomal protein L34)
- RPS23 (ribosomal protein S23)
- RPL26 (ribosomal protein L26)
- PRDX2 (peroxiredoxin 2)
- FOXP1 (forkhead box P1)
- TMSB10 (thymosin beta 10)
- RPL9 (ribosomal protein L9)
- RPL36 (ribosomal protein L36)
- TMSB4X (thymosin beta 4 X-linked)
- NBEA (neurobeachin)
- ARL4C (ARF like GTPase 4C)
- RPS12 (ribosomal protein S12)
- RPS13 (ribosomal protein S13)
- FTL (ferritin light chain)
- RPL32 (ribosomal protein L32)
- S100A6 (S100 calcium binding protein A6)
- S100A4 (S100 calcium binding protein A4)
- B3GALT1 (beta-1,3-galactosyltransferase 1)
- RPL13A (ribosomal protein L13a)
- NUCKS1 (nuclear casein kinase and cyclin dependent kinase substrate 1)
- IMMP2L (inner mitochondrial membrane peptidase subunit 2)
- NFAT5 (nuclear factor of activated T cells 5)
- RPL7A (ribosomal protein L7a)
- HSPD1 (heat shock protein family D (Hsp60) member 1)
- RPLP2 (ribosomal protein lateral stalk subunit P2)
- S100A9 (S100 calcium binding protein A9)
- ENO2 (enolase 2)
- EIF1 (eukaryotic translation initiation factor 1)
- ERO1A (endoplasmic reticulum oxidoreductase 1 alpha)
- RPS25 (ribosomal protein S25)
- CITED2 (Cbp/p300 interacting transactivator with ED-rich tail 2)
- DLG1 (discs large MAGUK scaffold protein 1)
- POTEF (POTE ankyrin domain family member F)
- MINDY2 (MINDY lysine 48 deubiquitinase 2)
- RACK1 (receptor for activated C kinase 1)
- DSTN (destrin, actin depolymerizing factor)
- RPS14 (ribosomal protein S14)
- RPL23 (ribosomal protein L23)
- ENOX1 (ecto-NOX disulfide-thiol exchanger 1)
- RPL27A (ribosomal protein L27a)
- HMGA1 (high mobility group AT-hook 1)
- CALM2 (calmodulin 2)
- RPS27 (ribosomal protein S27)
- TOP2A (DNA topoisomerase II alpha)
- GNAS (GNAS complex locus)
- SERPINB1 (serpin family B member 1)
- RPS11 (ribosomal protein S11)
- LDHA (lactate dehydrogenase A)
- CACNB4 (calcium voltage-gated channel auxiliary subunit beta 4)
- ZBTB20 (zinc finger and BTB domain containing 20)
- PGK1 (phosphoglycerate kinase 1)
- RPS29 (ribosomal protein S29)
- DPYD (dihydropyrimidine dehydrogenase)
- ENO1 (enolase 1)
- RPS17 (ribosomal protein S17)
- RPL7 (ribosomal protein L7)
- CENPF (centromere protein F)
- NFIA (nuclear factor I A)
- RPL5 (ribosomal protein L5)
- RPS4X (ribosomal protein S4 X-linked)
- SMC3 (structural maintenance of chromosomes 3)
- RPL8 (ribosomal protein L8)
- RPL10A (ribosomal protein L10a)
- RPL17-C18orf32 (RPL17-C18orf32 readthrough)
- RPS16 (ribosomal protein S16)
- MT2A (metallothionein 2A)
- RPS24 (ribosomal protein S24)
- CCND1 (cyclin D1)
- NAP1L1 (nucleosome assembly protein 1 like 1)
- MKI67 (marker of proliferation Ki-67)
- RPS21 (ribosomal protein S21)
- LOC102724023 (glutamine amidotransferase class 1 domain containing 3B)
- RPL37 (ribosomal protein L37)
- TUBB4B (tubulin beta 4B class IVb)
- RPL28 (ribosomal protein L28)
- CALM1 (calmodulin 1)

Set: S-Adenosyl-L-methionine (disulfate tosylate)_SNU-1
S-Adenosyl-L-methionine (disulfate tosylate) perturbation in SNU-1 cell line (Tahoe Therapeutics)
